PHA-00846566E-7086
Homo sapiens, Harmonizome dataset CMAP Signatures of Differentially Expressed Genes for Small Molecules

Set type: small molecule perturbation
Association: gene-small molecule associations by differential expression of gene following small molecule perturbation
Measurement: gene expression by microarray

Increased expression (100):
SMC1A SCAPER ARHGDIA WDHD1 RBM4 ANP32A ASRGL1 GART TTF1 F2R HTT ARHGEF16 ATF7IP SNRK IFI44L CFLAR ZBTB43 DBT BTN3A2 PLCE1 WAS TESK2 COG5 HS1BP3 CLDN3
GUSBP3 IFI30 SPATA2L ANAPC5 CUL5 FANCA DSTYK POMT2 ARRB2 MDFI ARHGEF12 RAB40B GIT2 SIK3 LARP4B NRSN2 ST14 MAGOH MYLK GCFC2 MBD3 SPOUT1 CDC5L TMA16 GNL3L
PPP3R1 CCPG1 AP1S1 RBM3 LMNB1 GNB1L ST3GAL5 GNG10 CENPI RALGAPA1 URI1 TCF3 MBTD1 IL17RA COBLL1 AKR1C1 PREPL USP15 DUS2 ATP11A KLHL24 OSBPL2 SETD1B SMARCA5 LIMK1
EPOR CYRIB CPT2 METTL1 NSUN5P1 ZNF385D RPL23 WDR13 BBS4 AGFG2 SLC39A7 BMAL1 ZNF174 MLLT3 ERCC2 MARS1 PRELID3B FADS2 SAMD9 ZNF665 MAP1B RAB29 NBPF10 RBM19 TDRD3

Decreased expression (100):
GPX2, RAB36, BOLA1, SLC29A2, CCNO, NT5C, KIF3A, BCAS4, FIG4, INF2, FHIP2B, PTCD1, OVGP1, PLEKHG6, LIG4, ZNF606, CRELD1, PSENEN, FZD2, SPEG, GRPR, SPANXC, CADPS2, POMT1, TPST2,
MICALL2, PCOLCE, KDM7A, SERPINI1, CABYR, GABBR1, TPD52L1, PLXNB3, KPTN, APH1B, LINC00597, ACKR3, TH, PLA2G4A, NSUN6, AGPAT4, CNTNAP1, PAK3, H2BC10, SIRT6, PDK1, ECI1, GATA3, PLEKHO2, TIMM22,
DHX8, PRSS22, MAGEH1, YJU2, MGMT, LYPD3, CHAC1, APBB3, SLC41A3, MRPL28, HYMAI, ANKRD40, H2AC13, CNNM4, TEDC2, GALNT14, TUBG2, SNAPC2, ARHGEF28, FHOD1, TIMM50, IGFBP2, TRPV1, PRKAA2, PCBP4,
RAB3A, STBD1, FARP2, ASB13, ZNF358, FBXL15, NR3C2, SLC22A4, PAIP2B, AUP1, NPM3, ANKZF1, BCAS3, BAMBI, LPAR6, C8ORF60, KLHL36, PRR15L, DMTN, LNPEP, SIRT2, CLN6, EPPK1, CEMIP, HOXA4
